NEUROD1
Homo sapiens, CM4AI KOLF21J CRISPRi Gene Perturbation Atlas, Harmonizome

Up-regulated genes (249):
NCR3, DGAT2L6, GANC, LRRC73, RNF103, CCDC190, OR52A5, VCX3B, SAV1, TXNDC8, PAX7, LAMP3, SLC22A7, VSIG10L2, TMEM171, MPI, PLAAT4, MAG, CYP26B1, CH25H, DYNC1I2, PRM1, DLC1, ORC1, ALOXE3,
DNAJC5B, SCNN1G, PPP1R14D, GCSAML, ABCD2, TUBA3E, NFIX, LVRN, AZGP1, C6orf58, POU3F2, CDK8, GOLGA7B, CDC42EP5, OR1R1, MS4A4E, FANK1, RP1, ZC3H11B, HAPSTR2, H3-7, NR1H4, PCDHGB1, CCDC40, HCRTR2,
MT1A, RORC, GGTA1, MMP11, RNF214, MAB21L2, CHMP3, GOLGA8M, SRSF8, ACTL10, SPRN, KLRG1, SPINT3, UROC1, CTSF, CD5, RPL38, AQP7, RRM1, SPX, CD5L, NR2F2, CHRFAM7A, SOST, LGALS2,
ATOH7, C8orf89, EIPR1, GPRC5C, UMOD, CPA3, CST11, SULT1A4, CMTM2, SLC51B, SMPD1, CIMIP7, ASCL1, DYNC1H1, MS4A4A, STAP1, C2orf78, COXFA4L2, GOSR2, SIRT1, CLDN14, ZACN, TRIM15, ANKRD11, CHCT1,
SAG, CCR4, TLDC2, FAM151A, SIX1, MAGEB17, C10orf105, NFYC, DRC1, CD37, SCG2, RPS6KA5, MYOM3, BFSP2, MPL, NRN1, NAT16, SRGN, C1orf105, TOMM20L, PARVG, OR2J2, ACSM4, RAMP3, RGS8,
MAGEC3, CLIP2, VSX2, ARG2, SCG5, FOXE3, OR51G2, RSAD2, RNF39, DEFB134, EIF5, FOXJ2, IGFLR1, DMBX1, MTPAP, FNDC8, KLHL1, QRFP, SULT1A1, SMIM43, RIPPLY2, GBA3, ABCG5, ALX3, GJC2,
NWD1, BTC, MTMR8, COLEC10, CRYGA, RGPD4, TAS2R60, BNIP5, H4C15, ARL17B, IQSEC1, TUBA4B, CDH1, PNMA8B, CSF1R, GJB5, TRIM24, MAGEB16, KCTD10, MBOAT4, ROS1, AKR1B15, KGD4, FBLN7, SERPINB4,
SLC16A8, ALAD, ASB15, PF4V1, PCDHB1, GPX5, ITGB7, HBA1, MCHR2, SLC25A2, UBE2L6, SMIM26, MAGED4, ASB11, CYSTM1, ACKR5, CIMAP1C, LMX1B, PHOX2A, POF1B, LMBRD1, ATOH1, FGF9, KIF19, ZNF23,
GPAT2, MED31, FOXP3, IDI2, BCL2L11, PLA2G4E, SPATA31G1, PCDHA8, ADA2, RTP3, TMEM65, ERICH6B, PTEN, OTOA, CIROP, CALHM3, OR12D2, PDHA1, CPLX4, DMTN, LRRC72, CPLX3, CARD16, NPBWR1, EFCAB3,
TNFSF10, STRIP2, MZF1, SDR9C7, PXYLP1, GK, FAM186A, INPP1, WNK4, SREK1IP1, OR56A5, SSTR2, TMEM128, ZNF660, CLCA1, SPINK9, SLC22A25, DPM1, PDE1A, CYLC2, MAMLD1, TEX26, LY86, PRSS38
